# Cell-essential genes in NCI-H23

Organism: Homo sapiens
Source: BioGRID ORCS
Library: Avana (CRISPRn, knockout, Cas9)
Format: Pool, negative selection
Genes scored: 17670
Analysis: CERES
Hit criterion: Score.2 (FDR) < 0.05
Study: Meyers RM (2017), PMID 29083409

To identify gene hits at an FDR < 0.05, ORCS estimated FDRs for the CERES Avana dataset using customized gold-standard positive and negative sets of genes. The custom positive set included genes essential in at least 90% of cell lines in both the CERES Avana dataset (PMID:29083409) and the 10 lines included in Bertomeu et al. (PMID:29038160). The custom negative set included genes essential in zero cell lines from one of the two datasets and in <=10% of the other dataset.

Hits (1905):
POLR2L, RAN, EIF2S1, TBC1D3C, SS18L2, PRPF19, UTP4, WEE1, PSMD7, KPNB1, PSMB3, RPS11, RPL12, ANKLE2, CDC123, CCT3, ATP6V0C, LUC7L3, CDC27, SNRPD1, KIF11, PPWD1, PSMD14, BUB3, AIRIM,
PSMA6, SRSF2, YRDC, RPS20, POLR1C, RPL4, RPL23, EEF2, DONSON, FARSB, TBC1D3H, SF1, COPB1, PRELID1, BUD31, ESPL1, SOD1, YARS1, GINS2, CHAF1B, TUBB, SNRNP200, CDC45, PSMA3, DYNLRB1,
TXNL4A, RRM1, RPL18, UTP15, SF3A1, TARS1, NEDD1, RUVBL2, SMU1, INTS11, PFDN2, ANAPC11, PSMA1, RRM2, RFC3, WDR82, NCAPG, PHF5A, INTS9, RPL37, TRMT112, EIF3CL, CDK1, ZMAT2, SNRPE,
MASTL, AARS1, MMS22L, NCBP2, TOP2A, PCNA, POLR2E, SARS1, PPP4C, NIP7, MED30, DBR1, PAFAH1B1, PMPCA, PCBP2, LRR1, POP5, PRPF8, POLR3H, EXOSC8, POLR2J, GUK1, MCM5, RACK1, DHX37,
SNRNP25, VPS25, RUVBL1, SAE1, RPL9, ETF1, POLR3K, DTL, RNGTT, DPAGT1, KARS1, CDC5L, SRSF7, UBE2M, POLD3, DDX55, CDC16, RPS29, XRCC6, YJU2, ZNHIT2, DDB1, LSM2, PWP2, CDCA8,
ELOB, NEDD8, COPS5, RPS9, MAK16, TIMM10, U2AF1, ATP6V1B2, RPS6, ATP6V1G1, DHX8, PLK1, SRBD1, CDK7, RBM22, SF3B5, PSMD4, HNRNPK, ACTR1A, H3C15, ATP6V1A, DDX56, SNRPA1, EIF4A1, EIF3A,
RBM25, DYNC1H1, SF3B3, GEMIN5, PUF60, MTBP, FAU, SNRPF, NARS1, RRP12, DTYMK, PSMB4, SUPT6H, RPS16, OSGEP, SSU72, MYC, BRF2, HSPA9, UBTF, ZPR1, LONP1, WDR74, NELFB, TRNT1,
TBCB, MCM7, DUT, WDR43, MARS1, DNAJC17, NUP93, ORC6, POLR1A, SNRPB, PSMB5, RPS24, COPS6, PSMB6, TXN, HAUS1, RCC1, NUDT21, VCP, PELP1, BIRC5, RFC2, PSMA2, CHMP6, BUB1B,
GPN1, PRMT1, RPL7, DDX49, RPA1, CPSF4, SF3B4, CLNS1A, SMC2, TRAPPC3, PSMD6, COPB2, SNRPD2, NACA, SNAPC5, PSMA7, PDCD11, SRP14, XAB2, CHERP, XPO1, NRDE2, SBDS, RPL18A, ECT2,
CDC7, ALDOA, SDE2, TCP1, SLU7, DDX54, SEC13, DCTN5, FOXD4, IARS1, NUF2, RPS13, TSR1, POLR2A, RPL24, SNAPC3, ACTL6A, PPP1R8, CNOT3, RPS15A, CENPW, HAUS5, SF3A2, KIF18A, POLR2D,
EIF5, RSL1D1, NAE1, MIS18A, ATP6V1F, RPLP2, THAP1, SPOUT1, RPL32, RSL24D1, RPL27, DDX10, DDX41, RPL10A, SUPT5H, SAP30BP, MED11, U2AF2, LYRM4, PDRG1, GINS1, TUBGCP2, PKMYT1, CDC23, NOL9,
FNTB, TOMM22, PSMD3, RPL11, TONSL, SPC24, ALG11, YKT6, MTPAP, CENPN, NUP43, NAA15, CTCF, POLE2, SUPV3L1, POLR2B, CCT4, RPL5, CPSF1, TAF1C, CDT1, EIF3D, PSMD13, RPL19, FBL,
ZBTB11, HNRNPH1, DAD1, SEPHS2, HYOU1, SNU13, EIF1AD, UBR4, NOP56, CKAP5, MDN1, DHDDS, POLE, GRPEL1, POLR2I, RACGAP1, NAA50, MAD2L2, CARS1, RABGGTB, CRNKL1, PCBP1, NCBP1, SRSF3, CFAP298,
SFPQ, ELL, PSMC5, INTS1, PSMC3, CENATAC, FEN1, HNRNPC, AURKA, SAP18, EIF3B, AURKB, MED8, NUP133, TUT1, WDR18, NIFK, RNPC3, TRAIP, ATP6V0B, CDK9, URB1, TAF6, ECD, PSMG4,
PRPF31, RPL14, CDC6, KRI1, ARL2, INTS3, ATP2A2, WDR12, CHEK1, EIF3G, ELP5, TRIAP1, RPLP0, ELP6, CIAO3, KRR1, GPN2, POLR3B, SNAPC2, SNW1, PAXBP1, RPS17, NOP58, GTF2B, RTCB,
LTO1, ARCN1, ANAPC2, HIRA, PRIM1, CLP1, RPS19, SBNO1, BUD23, NXF1, POLR2C, UBL5, SMC3, TPX2, SRP54, ZNF830, TRRAP, TAMM41, EIF3E, THOC7, GSPT1, TOMM40, ADSL, MRPL21, DHX33,
HSPE1, GTF3A, DNAJA3, EIF3I, PHB1, EXOSC4, SNRPG, ALG2, CRCP, FMC1-LUC7L2, UFD1, TBL3, USP36, SSRP1, ARIH1, EIF3M, PRC1, OIP5, SNRNP70, H2BC13, RAE1, MARS2, RPS8, NOL10, RPAP1,
LETM1, NCAPD3, RBM8A, MCM4, ATP6V1D, MTREX, H2BC11, PSMG3, POLR3A, UTP20, UBE2I, RPS25, RAD21, DMAP1, SNRPC, RPS28, PRPF38A, GAPDH, QARS1, XRN2, RPP21, SCAP, IMP4, EXOSC2, MRPL33,
NFS1, CHMP2A, PKM, SENP6, CENPK, UPF1, SMG1, SF3B1, PTPA, CHAF1A, PPP2R1A, RPS27A, TIMELESS, ACTB, PAM16, DDX23, CSTF1, NDC80, SON, MIS18BP1, PGD, EEF1A1, SYMPK, DHX15, WARS1,
COPA, EIF2B1, SOD2, WDHD1, RPL23A, SNAPC1, INTS5, RBM39, YJU2B, ERH, SETD1A, PSMA5, CDCA5, GGPS1, CLTC, HEATR1, ARMC7, CDAN1, MFAP1, CYCS, INCENP, AFG2B, LSM8, CIAO2B, RBBP6,
CIAO1, PMF1, NDUFS5, POLR2G, NMD3, ELP1, CCT2, SRSF11, MED6, FCF1, PPA1, TMED7, RPL17, YARS2, PELO, MRPL49, METTL14, EFTUD2, DHPS, MRPL4, CAPZB, MRPL10, NSF, UBE2N, NUP62,
RBBP5, RABGGTA, TINF2, MRPL57, NOP16, POLR1H, NOC3L, CWC22, TUBG1, DCTN6, UQCRC2, METTL3, CDC20, PSMD2, RPAIN, IPO13, POLR1B, TBCA, SF3B2, RPS3, ISCU, BORA, HSPA5, MRPS12, MTOR,
EARS2, POLR3F, KIN, URI1, NUS1, RPL8, RAD51, GTF2A2, CCNA2, MRPL39, HNRNPM, SYF2, PCID2, NUP205, GTPBP4, RPL3, ERCC2, ANAPC4, NOL6, NOP10, SNRNP27, UBA2, RPL13, CSE1L, RPE,
SACM1L, MRPS21, ICE1, RUMY2, DPH3, DDX21, GNL2, CSNK2B, WDR1, TARS2, IARS2, IK, HINFP, RPS14, PDCD2, ZNF574, GMPPB, EIF5A, DDX24, GPS1, TANGO6, GFER, NDUFB6, RBM17, BOP1,
DYNC1I2, NOP14, IPO7, RPL37A, INTS4, SPCS3, ZMAT5, PRMT5, EMC3, BYSL, RMP64, ILF3, SLC39A7, RAD17, CDIPT, ISY1, SF3A3, RRS1, TMA16, H2BC14, JAZF1, RPL7A, CINP, CUL2, TRAPPC4,
PSMA4, HDAC3, PMPCB, RAD51D, EXOC3, POLR1E, PPP6C, THOC3, PAK1IP1, SUPT16H, PPP1R12A, TBCC, MRPS11, NDUFB10, RPL35, TICRR, PLK4, SMG6, SEC61G, DNM2, SYS1, SDHD, RFT1, MRM2, SGO1,
IMP3, NUP85, ATP1A1, PCF11, COPS3, ACTR6, BRF1, SRCAP, GMPS, UROD, AP2S1, PRPF6, RPS18, BMS1, IPO9, ABCE1, RPL38, TAF7, HARS1, SEH1L, CPSF2, UBA3, WDR5, CDC37, MRPS6,
MRPL15, WDR7, LSM3, MRPL16, KAT8, POLR2K, SCFD1, TMEM258, BRCA2, ALG14, RANGAP1, NPLOC4, KTI12, CEP43, GEMIN6, PABPC1, NAT10, CDC40, DDX42, PPP1R11, GTF2E1, NOB1, CDK2, PRPF38B, AHCTF1,
PTCD3, DENR, PPP2CA, METTL16, SDHAF2, MCM2, TUBA1C, CMTR1, MRPL28, RPLP1, MRPS23, CNIH4, NLE1, USP5, GBF1, SPC25, ATP5F1B, CHD4, ESF1, PGS1, SARS2, MRPS24, VMA22, THOC5, HSPD1,
EIF2B3, WBP11, SUGP1, CHORDC1, CTPS1, CDC42, UBE2D3, NOC4L, PHF12, KCMF1, RPP30, PES1, SNRPD3, POLR2H, EMC7, UTP3, SMC4, TARDBP, MRPL18, NOP2, ENO1, KIF23, PRPF3, PLA2G10, FDXR,
YEATS4, CDC73, DDX47, CCAR1, EIF4A3, MVK, INTS7, POLR2F, CHMP4B, SRSF10, PPP1R2, MED26, SEC61A1, TRAPPC1, RFC5, AQR, NDUFAB1, CACNB3, DDOST, SRRM1, TMSB10, GINS3, KANSL3, AARS2, PPAN,
TPI1, RPS12, NCAPH2, NHLRC2, RPL27A, SRSF1, TICAM2, POLR3E, NDUFA8, ZC3H18, WDR55, HAUS4, PPP1R10, COA7, RPA3, CDK4, MED17, RPN1, CCNH, EPRS1, VMA12, ST20-MTHFS, RBM19, CACTIN, PFDN6,
ATP5ME, EIF2B2, RPP14, PNKP, IPO11, RPL26, MED4, RPS3A, GLRX5, MRPL32, TIMM44, VPS51, RPP40, PSMB7, COPS4, ALG1, MRPL53, RFC4, NVL, MRPS14, SDHB, CDK11A, CYC1, EXOSC6, CTU2,
IFITM2, RBBP8, TRPM7, MRPL41, OR4F4, SLC7A6OS, NDOR1, MRPL55, NUP214, RPL31, CFL1, AP2M1, TTC1, H2AC20, LSM7, PTPMT1, TTI1, PABPN1, RAD9A, POLA2, MRPS16, ACO2, ILF2, NUBP1, MTG2,
NUTF2, EIF2B4, HMGCS1, EMC1, TOPBP1, CENPA, PDAP1, UBC, CCDC86, SNF8, GRWD1, GRSF1, EXOSC5, PRPF4, PSTK, PSMD11, VPS18, SHQ1, TRAPPC11, RRN3, HYPK, TOMM20, PPIH, XPO5, CPSF3,
TUBGCP4, TSPYL5, NUCLEOLIN, SART3, NUDC, EFL1, CCT5, TAF5, OTOP1, TKT, EIF3H, BRIX1, PHB2, CUL1, TFIP11, RPS2, SMG5, MRPL27, NDUFAF3, WDR75, ASF1B, PYM1, MVD, SRP72, TPR,
ANKRD20A2P, RMI1, AFG2A, CSTF3, ISCA2, MRPL36, AHCY, DYNLL1, RBM28, RBM48, H2AX, ZNG1B, PSMC6, PLRG1, TTC27, RRP7A, RPA2, EIF4G1, RPAP2, RARS2, THOC6, VIRMA, GPN3, GFM1, MRPL45,
MMS19, LSM4, RCL1, RPS5, ROMO1, ABCF1, TUBGCP5, PHAX, KANSL2, ELP3, RPS15, DDX51, NSA2, CCT8, EIF4E, PPP2R3C, TLN1, WDR77, SNRNP35, MRPS34, UQCRB, MCM6, SGPP1, MRPL43, MOCS3,
RPN2, TMEM184A, TSFM, NDUFA11, ATP5F1D, UPF2, RGPD6, PIK3C3, EIF4G2, BANP, MSTO1, PRPF40A, MAX, KRABD5, PSMD1, HARS2, RPL36, UQCRH, HAUS6, WDR3, COPZ1, HAUS8, FBXO5, NAA35, TFRC,
EBNA1BP2, UTP18, NDC1, NRF1, H2BC4, RPS23, WDR73, XRCC3, NUP98, SNUPN, U2SURP, CHCHD4, PTPN23, ATP6V1E1, PPIL1, NUBP2, COASY, EIF6, NSMCE3, RAD51C, EIF4B, COPG1, COX15, PPIA, TNPO3,
SASS6, VARS2, TAF10, NUP88, PALB2, SMNDC1, EEF1B2, GARS1, EXOSC10, MPHOSPH10, TELO2, PTBP1, MRPL14, CCND1, VARS1, SURF6, COX17, ICE2, DDX5, SKA3, TAF8, PRELID3B, TFAM, UBAP1, RBM14,
BRD4, NOTCH2NLA, MRPS25, ZNF676, SPDYE1, BCLAF1, ATR, DPY19L2, GNB1L, PRRC2A, RNF40, VMP1, URM1, SRFBP1, GTF2E2, EMC4, SART1, TRA2A, ZNHIT3, LENG8, RNF20, MRPL34, CLASRP, NCAPG2, EP400,
MRPL13, NDUFB9, ATP6V1C1, LARS1, NSUN4, NDUFB7, PRORP, CRLS1, AKIRIN2, TAF2, POTEG, ELAC2, USF2, SETDB1, TXNRD1, PAF1, COX7C, CPSF6, VPS28, POLR1F, DDX27, ANAPC1, NMT1, FASTKD5, GINS4,
NOL12, MIPEP, RNPS1, EWSR1, TRA2B, ACIN1, SNAPC4, FXN, FAM86B1, DNAJC8, DNAJC11, MRPL12, CHMP1A, PPIL2, CTNNBL1, MRPL38, RRP15, DARS2, CIAPIN1, COPS8, GTF3C5, TBCD, UBQLN4, CCNK, H2BC6,
XRCC2, CENPH, NDUFAF1, MEPCE, PNPT1, USPL1, CEP131, TRAPPC5, VHL, RBBP4, EEF1G, NDUFB8, MRPS22, THAP11, NOL8, SKIC8, PI4KA, OSTC, CFAP20, SNIP1, GTF3C6, UBR5, STARD7, MRTO4, DARS1,
DNM1L, DAP3, ANAPC5, NDUFC2, WDR25, GSTT2B, CHMP7, DIS3, HNRNPU, PPARGC1B, AK6, BANF1, RPUSD4, ZNF687, RPL6, LSG1, DNAJC9, WDR24, HJURP, IFITM3, NAPA, LSM6, RRP1, POLR3C, LARS2,
FNBP4, WDR83, C19orf53, NFYC, SEPSECS, MTRFR, CCT6A, CYB5R4, ACTR2, CHCHD1, METTL17, NPEPPS, URB2, MRPL17, XRCC5, TRAPPC8, VPS13D, GTF2A1, SRP9, NHP2, STX18, LCE1C, WDR26, SSBP1, NUP160,
PPP1R15B, PET117, MRPL50, MRPS5, MCM3AP, ESS2, GEMIN7, MAT2A, NRBP1, DCTN3, TTI2, KRTCAP2, MCM3, VPS41, SMN2, MED18, NPIPB5, NDUFB3, PSMC4, NDUFA6, RNF8, DCTN2, RNF168, PPP6R3, H3C13,
SLC25A26, E4F1, CEBPZ, ATP5F1A, SRF, RHOQ, GALP, RPL41, TUBA1A, HMGN2, PSMC2, INS, ATP5MF, CCDC174, YBX1, ARMC5, PPA2, PDE4DIP, METTL1, SRP19, RBM42, RBMXL1, SMARCB1, SRRT, KRTAP5-7,
GLE1, PGAM1, STX5, TIPIN, ZNF492, ACTR8, GET3, DR1, COG3, DOHH, PPY, NUDCD3, NCAPD2, AGAP5, NDUFS2, TIMM23, GEMIN4, PSMC1, CNOT1, C9orf78, NSMCE1, WNK1, DHFR, TRIT1, DDX18,
FAM25G, EEF2KMT, NUP155, RPL34, TPT1, CHMP5, QRSL1, MRPS7, MCL1, ZC3H8, GTF3C1, KLC2, ZCRB1, PSME1, TSEN54, POP1, STIL, POLR3D, MNAT1, PDPK1, NDUFS3, DDX59, GCN1, NCAPH, UQCRC1,
BRAT1, NAA20, MFN2, CMPK1, POLD2, SNRPA, MINDY1, SDHAF1, GOLGA8K, MRPS10, SEC16A, AGAP6, EIF2B5, MCMBP, YPEL5, USP8, PPIL4, UTP23, GTF2H2C, AFG3L2, SDHA, MRPL2, MRPL35, MAD2L1, NDUFAF8,
BAP1, TMED2, RBAK-RBAKDN, ATP5F1C, GGTLC2, PSMG1, SLC35B1, CCS, PSMB2, MIOS, LRPPRC, COX6B1, SPCS2, SRRM2, MRPL9, TIMM29, GNL3, PNN, MED7, NUDT4, MRPL20, NKAPD1, MRPS18B, YEATS2, SRPRA,
INTS14, SPDL1, CTR9, REXO2, TIMM13, SNRNP40, BARD1, TEX10, EXOSC7, HSCB, KRTAP4-2, DDX39B, COPE, MRPS27, TIMM22, TOP1, SLC25A3, MYO1H, CHMP3, DDX11, DDN, DHX16, MBTPS1, GTF2H4, NDUFS1,
MED22, UBE2L3, LARP4, BRCA1, TSSK6, RCC1L, FAM32A, COQ4, ORC1, COPS2, ZNF207, MRGBP, RTRAF, AQP7, TSG101, PMVK, ANAPC15, CCDC59, NDUFB4, IMPDH2, ERAL1, TNNT2, LAMTOR2, SLC7A5, INTS8,
TSACC, RNMT, PSMD12, POLD1, SRSF5, USP7, RIOK1, COQ7, BUB1, ATRIP, PARS2, TERF2, RPSA, NPAT, ATF4, ZNHIT6, NELFA, HLA-C, MLST8, MYBBP1A, RPUSD3, TIMCC, DHX9, RPS27, NUP153,
TCOF1, MRPL46, ATP5F1E, HAMP, GOSR2, COX6C, H2BC21, NOLC1, DHX36, BCDIN3D, MRPS9, VPS33A, ADAT3, MTRNR2L8, TOP3A, PREB, SKP1, ZNF468, CS, UQCRFS1, RHPN1, PFN1, KAT5, TUBGCP6, HNRNPL,
GJA3, NUP107, RNF4, HUS1, FIS1, TUBGCP3, ALG1L1P, OPA1, PRUNE1, ANKRD36, COX5A, ADAT2, SARNP, RTF1, KDM8, GPX2, RPL36AL, NOL11, MRPS2, MST1, MARCHF9, NPIPA1, HAPLN2, SCNM1, OGDH,
PWP1, RPL7L1, BTBD9, CHTF8, 729574, RNASEH2A, RPS19BP1, STON1-GTF2A1L, GTF2F2, RPAP3, SGF29, ZNG1C, HSD17B12, MED29, POU5F1B, ZC3H11A, REV3L, TBC1D3B, LRRC37A3, PPIE, NPM3, RPIA, FNTA, KRTAP5-9, RPTOR,
THAP12, HAUS3, ANLN, SRP68, TAF1D, MTG1, MRPS18A, HCFC1R1, UBA52, SPDYE2, MRPL23, LSM11, NFYB, AATF, NDUFS8, EIF3F, PSMB1, DOLK, CCDC51, PRKRIP1, ATP5PO, ITGB7, HMGCR, TXNL4B, TSEN34,
DPPA5, COX18, NUCB1, AASDHPPT, PLGLB2, PIGH, RRP9, ZCCHC9, TIMM9, METTL23, TWNK, FARSA, ZBTB17, MED10, UBE2C, PPP1CA, CLDN6, ARFRP1, TRIM49C, NOP53, PYROXD1, RNASEH2C, NAA25, NOM1, MRPL58,
C12orf56, MRPL3, TTK, ZNF253, CNOT9, FIP1L1, EIF2S2, CFD, NOA1, TBCE, ZNF24, MRPS31, TMX2, PPP1R7, CENPT, TLCD1, RAD51B, RPL28, LSM5, LENG1, ZBTB35, ORC3, TSPAN31, GTF3C4, SSBP3,
HSF1, THOC1, RIOK2, BRD2, POLQ, ISYNA1, GTF2H3, CHTF18, UTP11, GPX4, ISG20L2, EPOP, CCNB1, TRIM46, SREBF1, RPF2, PFDN5, NPIPA5, OR11H1, COQ5, PAQR6, NDUFA10, IFT70A, WTAP, CFDP1,
FARS2, HJV, CDC42SE1, ORC5, NPM1, ZFTRAF1, RNF14, GOLGA6L6, MRPS35, AAAS, SIN3A, KCTD10, PIGS, GOLGA6A, NOS1AP, EPN3, XRCC1, ASPM, ARGLU1, EBI3, PAICS, NDUFA2, MRM3, DDX52, OR7A10,
SDHC, SMAGP, SEM1, NFATC2IP, H2BC15, XRCC4, MEX3A, HEMK2, THG1L, ENSA, EIF1, TMEM82, KMT2D, SUGT1, MICOS10, ARPC3, OR7A17, PCYT1A, UBIAD1, SDAD1, ATP23, TRUB2, MOG, SEC63, UNC45A,
INTS15, UBA5, DRAP1, SCRT1, NUP50, MED28, NSL1, TSSK4, FDPS, SAMM50, KRT10, C1QBP, DNAAF10, CAP1, RSRC2, TEDC1, NOL7, KANSL1, YY1, RPF1, SERBP1, CD2BP2, RAC1, FTSJ3, RPS7,
PRDX1, TBP, BCS1L, FANCM, CPOX, UBXN4, YPEL1, CCNL1, ARGFX, H2AZ1, INTS6, ATP6V1H, DSN1, CTDP1, POLR1G, MRPS28, BDP1, MZT1, HSPA14, RTF2, SFSWAP, KDM2A, CEP55, FRG2, POLRMT,
H3C1, PTCD1, SKP2, LINC03124, NUP35, MIS12, BUD13, PSMD8, CAND1, CCDC137, GOLGA6L1, NBPF3, SNRPB2, S100A11, COX16, OR4F21, FADD, RTTN, NOC2L, ZNF816-ZNF321P, MRPL40, BBLN, CDC26, GTF2H1, COQ2,
MRPL22, PAQR4, GPI, RNF123, VPS37B, GON4L, POP4, COX11, POLG, H2BC18, DCAF15, CLSPN, EXOSC3, MRPS26, PFDN1, CYS1, UFM1, PEF1, CENPC, PDCD5, CARM1, SLC3A2, ZNF335, NOP9, KIF22,
RCOR1, TADA3, H2BC3, ZFP36L1, ASB6, LCMT1, BTAF1, DDIT3, ZNF559, TUBB8, SUCO, SLC30A9, LYSMD1, ACOT12, TERF1, KRAS, STAC3, TSEN2, JMJD6, PPP4R2, H2AC12, ZBTB39, OR1D2, OR5K2, RPS21,
SLC9B1, DNAJB1, FBXW11, HNRNPR, PPAT, CDCA3, BICDL2, ELOF1, AGAP2, SEC62, PITRM1, KIF20A, MRPL24, GADD45GIP1, SMG7, TWF1, DDX20, LTV1, H3-3B, ORAI3, RFFL, ADAM11, SV2A, INHBE, SPATA31A6,
RMND1, HMGA1, TM7SF2, LEO1, PIGB, CNN2, PPME1, UBE2Q1, CCDC78, EXOC5, CHURC1, UNC119, MT2A, AAMP, TAF1B, SNAP23, ENTREP3, DICER1, DCPS, CKAP2, SERINC4, CRIPTO, ERICH5, KNL1, DRG1,
SCD, TGS1, DPH1, LSM10, NUMA1, GMNN, USP17L5, ZNG1E, ZRANB2, MED21, COX4I1, ORC4, PDCD7, RBIS, HMGB1, MRPL54, TSLIG3B, FAM219A, NME6, TEPSIN, PPP1R14B, CWF19L2, CLK2, RAB26, POLG2,
STAT5A, PDCD6IP, YPEL3, CHKA, METAP1, PPHLN1, WBP1, ACTR10, DCLRE1B, DBF4, ELOC, MRE11, PRKAG1, PGPEP1, USP39, WDR46, NBPF15, HNRNPH3, SUGP2, CENPX, MAU2, HSP90AB1, NDUFA3, ZBTB7A, MANF,
H3-3A, IBA57, DHX30, CCDC9, ESPN, GGNBP2, SIGLEC14, GATAD2A, TUBA1B, ARRB1, JKAMP, TDP2, RNH1, DNAJA1, YAE1, VPS37C, TRMT6, LTB4R2, SPATA31G1, EMC6, DIMT1, BCL2L1, OGA, PNISR, CEP68,
RAB7A, FBLIM1, GART, DNLZ, GET1, RARS1, HSD11B1L, MSH2, KIFC2, ATP1B3, SYNCRIP, SLX1A, HOXA13, TPRKB, GNG13, TEFM, STRAP, ZNF217, VDAC1, TBC1D22B, LSP1, PCNX3, GPATCH1, RPL29, SLC52A2,
IDH3A, DNMT1, PSMG2, MRPL44, TMT1A

Cells: NCI-H23 (Lung Adenocarcinoma Cell Line)
Setup: Timecourse, 21 Days
Phenotype: cell proliferation
